CRCGN008_HEPG2_24H:C22
Homo sapiens, Harmonizome dataset Carcinogenome Chemical Perturbation Carcinogenicity Signatures

mitoxantrone 2.5 um perturbation at 24 h in HEPG2 (Carcinogenome)

Set type: small molecule perturbation
Association: gene-small molecule perturbation associations by differential expression of gene following small molecule perturbation
Measurement: gene expression by L1000 assay

Increased expression (1000):
CDPF1, INPP1, ABHD4, TIMP2, LRP10, BLCAP, H2BC21, P4HA2, MMP2, GHR, POLD4, PPP1R13B, NPDC1, GFOD1, CIAO3, BPHL, SLC27A3, FOS, UBE2L6, DDB2, H2BC12, TENT4A, STK10, CPSF4, GADD45A,
IGFBP3, NR1H2, RIPK1, GPC1, TUBB6, CEBPZ, BACE2, PRR15L, CCDC92, RFNG, CXCR4, MCOLN1, TRAPPC6A, IFNAR1, FUT1, ARL4C, PMAIP1, DYRK3, STXBP2, EGR1, PTGS2, SGCB, GNAI1, SOCS2, VPS28,
TESK1, NIT1, LYN, C2CD2L, RTL8A, SMIM40, ZFP36, IL1B, UNC13A, E2F2, NOTCH1, CAPN1, STX4, PIK3CA, FOSL1, CCNA1, KIAA0408, CACNA2D1, AIRIM, SHB, LSR, CHAC1, YPEL5, CSNK1E, LPAR3,
RALGDS, PMM2, LGMN, FZD1, PRKX, FGFR2, ADGRG1, PRKCD, DLK2, CORO1A, DGKB, PTK2B, USP27X, CGRRF1, FRS2, NFKBIE, TSC22D3, GRB10, TRIM13, SHC1, CTSD, HTRA1, MUC1, TEX14, SH3BP5,
TRIM46, ARHGAP25, NHERF2, DFFA, UBE2Q1, TFAP2A, TERF2IP, TBXA2R, PTK2, IER5, ZNF362, SNX13, SPIN2A, OPN1MW3, GAS6, GADD45B, TGFB3, H2BC11, PLA2G4A, GNAT1, HSPB3, NOL3, H2BC3, BUB1B, GBX2,
PIK3R3, THSD1, CA4, SNAI2, GNL2, ROBO3, FAM246A, NCF2, ULK1, MLLT11, MMP24OS, FLT4, GPR87, ZFR2, ITFG1, ZNF79, PLP2, LRPAP1, EPAS1, BAMBI, LIN37, TES, DERL1, ZKSCAN4, GPATCH2L,
ULBP2, SMAD3, DGKA, TREM2, PLK3, MAD2L1BP, HOXD3, C5AR2, DNAJC28, ABCG1, TBX1, CBR1, NVL, SOX2, APOBR, WRNIP1, H1-2, RAC2, ZXDB, ICAM5, JCAD, ARMCX4, RAB21, SCPEP1, CRX,
TCEA2, RTN2, ASMT, NMU, ANGPT2, EDN2, PLA2G15, KHDRBS2, UCP1, ZNF254, NEU2, JAG2, TERT, GTF2F1, ZNF440, PSMB10, POLR1D, DRD1, THSD4, EDN1, TNIP1, NHLH2, ITGA5, MYLIP, TDRD3,
CABP5, TNFRSF10D, AIPL1, TIGAR, KIR3DL1, DUSP14, HUNK, MMAB, RNF139, RGCC, TAS2R3, RPS6KA6, BTG2, ANGPTL2, CIRSR, R3HCC1L, S100A13, ZBTB43, H2BC17, IKBKE, TBX5, SESN1, ZSCAN9, PTPRE, RGPD1,
CLK3, RNF186, ACE, CDIP1, EFNB1, ZNF154, UBE2A, TAS2R9, CDC42EP3, OTUD7B, KHDC4, TOR1A, CFLAR, ZNG1A, ERCC5, FGF5, FCHO1, SCRN3, ZNF331, PPP1R2C, ANO2, GPR85, KIR3DL3, GNAT2, SH2D3A,
GJB5, MSR1, PORCN, KHDC1L, TMEM259, H2AC19, SCARF1, POU4F3, TP53I3, PIGU, NPTX2, CACNA1C, RBM41, MACO1, ZNF623, HES2, DGKE, SORBS3, NRDE2, PCDH12, MAU2, PACC1, CYP17A1, HSPBAP1, PLCH2,
TEP1, SLC26A4, WDR26, PRSS16, NT5E, XCL1, HLX, COL4A6, ATP11B, HTR6, CA7, PDE5A, CLIC5, MMRN2, F11R, CNGB3, NME8, CAMSAP2, NIPAL3, PDLIM7, SLC52A1, SORCS3, HRK, RBM8A, PLA2G2F,
PPP1R16B, PRAMEF10, KCNH6, INSL5, NOTCH4, NRIP2, SCN4A, MBTD1, PTPRK, GHRH, ST8SIA3, AMH, SPSB1, MBD1, ELF4, GPR45, IMPG2, DSTYK, KLHL1, DPH2, PRKCQ, TLR3, PTHLH, ZNF749, LRAT,
ALAS1, ZNF322, HOXA1, ATOSB, ATP6V1B1, ZKSCAN8, FKBPL, IPO13, SPI1, MAF, BZW2, ZNF250, RAPGEF4, FKBP4, SLC2A11, OPRK1, TMEM143, XRCC2, DIPK2B, LEMD3, ROGDI, AVPR2, CAMK1D, P2RX2, KCNJ14,
IL10RA, SLC6A9, SLCO3A1, AMELY, AP4E1, CASP10, PPP1R14D, RAI14, HCN4, RBM22, EPN2, THBD, JPH2, TGFB1I1, CDKL1, CD200R1, TAF1C, MED9, ZNF682, ALDH7A1, MICALL1, KCTD5, TRIM45, PRDM9, LPCAT4,
NHLH1, SLC34A1, TAF2, SLC1A7, ATG12, ZNF34, RAMP2, IL3, TRIM49B, MVP, SOX14, CRYBB1, RIPK4, HSFX2, MAPK8, OLFML2A, TRIM39-RPP21, FRMPD1, RNF2, HPSE, PFKFB3, NXPH4, PRKAG2, CPM, ZNF235,
NEUROG3, MYCT1, TDP2, PTPRC, ESR2, FAABTP, NKX6-1, ADAMTSL2, RUSC2, APOL5, TMEM156, HECTD3, NEUROG2, KIR2DS2, NGRN, KANSL2, NDST4, GUCA2B, LY6H, FBXO28, JAG1, RRH, H2AC6, ST3GAL5, AOC2,
LAMA5, HTR2C, VSX1, ZFP2, MS4A12, AOC1, IQSEC2, NACAD, MSRA, MTCH1, EMC10, ETV3, TRIM49D2, LPAR2, BNC1, ADAP2, KCNAB1, KCNA4, GPR50, TSPYL2, NSUN3, CSNK1G1, LINC02854, IMPG1, SEC14L4,
OR2B6, COL17A1, HSF2BP, OGA, MAFK, OPRD1, TUBG2, ARAP3, CHST4, PI4K2A, KIRREL1, TEF, PPP1R37, RALB, FLT1, H1-4, COL4A1, FRRS1L, PCDHGA11, MYH15, SLFN12, IER2, CRYGA, AMOTL2, NUCB1,
USP36, LMBR1L, TIMM50, WNT1, RNF19A, FBXO40, CXXC4, CCDC71, FGF23, PCDH8, NPHS1, PTPRF, ADAMTS8, HSD3B2, STXBP5L, CYSLTR1, CNIH4, ARHGAP28, SNIP1, LOC102723713, PLEKHO1, OLFM4, BTG3, TBX6, LOC102724023,
ADGRF1, ZNF343, FMNL1, GNAO1, NR5A1, PRKCE, ZNF225, GRN, HIC1, RNF17, ETS1, TNFRSF6B, FOXJ3, H2BC14, KCNH1, KIR3DL2, CLCN4, HSPA1A, ANKS1B, IFNA6, PTMS, PRMT8, HCRTR1, PSORS1C1, TIMM22,
TPBG, BCAS2, NPFFR1, ZNF335, CDCA4, GABRE, PLCL2, PCDHA9, H2AC7, EFR3B, STON1, DUSP21, PTPN7, OR7C1, MBNL2, POU6F2, GEMIN8, DYRK1B, GNGT1, INPP5B, MOCS1, CACNG1, PTPRS, OR3A1, TSPAN12,
IL37, CLCA4, LAMB4, PSG11, GAL3ST4, PTPRN, VN1R1, RFX3, MAP7D1, ZNF14, LGALS12, HAO2, CALCR, CLEC1B, ELAC1, ZBTB7A, ELL2, HOXD9, FLNC, GPR25, DNAJB5, MCL1, CSRNP2, HLA-E, CNPY4,
AP3B2, KDM6A, SPACA1, AKAP5, HOXD13, ZC3H12A, GNA13, COQ8B, KCNK10, KDR, RERGL, ADAM18, ZNF580, ATG10, NUAK2, TRIM11, RIC3, ELMO3, B3GALT1, LMAN1L, TYROBP, FOXD2, BRSK2, FST, MYCL,
FEZF2, MAFF, ZNF557, CEL, HSPB1, LRIG2, TBC1D22B, PLEKHA2, HOXD11, SLC22A13, RNF125, CDH22, SPOCK3, ZNF7, UGT1A8, ADAMTS13, GMFG, NCS1, ZNF345, ALX3, RAB6B, MAPK10, HSD11B2, CCRL2, ZSCAN26,
PRICKLE3, ZNF334, HTR1E, TUBAL3, FAIM, IL11, BDKRB1, FGF14, ZKSCAN3, H1-5, SERINC1, H2BC15, SEPTIN5, PRKACG, PTPN4, PLEKHH3, UBQLN2, SKIL, SYNPO, CD52, VAX2, DBF4B, S1PR5, CELSR1, SAP30BP,
COLEC10, KCNJ5, TFIP11, KANK3, MECOM, PHLDA3, BAK1, MAMLD1, OR2C1, MC3R, GRIN2B, AGRP, SLC30A4, CHST5, GLRA1, NRXN3, MSANTD3-TMEFF1, TAPBP, CHRNB4, MAPK11, RAB33A, MDM2, MOCS3, SLC17A4, DENND1B,
ATP1B4, ERN1, PACS1, RNF122, FBN2, PURG, FABP2, IKZF5, ZNF506, EPB41L4A, ARHGEF17, NMBR, MAGEB3, SCAI, ZNF214, RALYL, CYTH2, PTPN14, BEST2, VENTX, HOXD1, CAPN11, PODNL1, GUCA2A, SSTR3,
PCSK2, EHBP1L1, DOCK5, KCNA1, IL36R, SLC8A2, ZNF492, WLS, ZNF471, SLC5A4, PRKG1, AFF4, CHRM2, NRP1, GPR32, CBFA2T2, SIX3, PROP1, KPNA5, EXO5, IL2, NCKAP1L, AGAP2, SEMA3E, KCNJ1,
LOC124900193, ZG16, HHLA2, NKRF, LOC124903372, DAPP1, CPLX3, SIRT4, SYP, BTK, PRDM13, VAV2, ANXA8L1, ZNF224, SLC9A3, MTMR10, PTPN21, PLEC, IFNW1, CCDC144A, ZNF549, IRX4, INSRR, TIE1, JOSD1,
RAD21L1, PBOV1, TFDP3, VAV1, ACKR5, SIGLEC6, MNT, CDKL5, IL1A, FGFBP1, LRIT1, ZNF415, FN3K, ZNF155, CHP2, CPLANE1, TASL, CNOT3, POU3F4, TKTL1, ADAMTS20, LOC102725023, KLHL24, KLHL25, EMILIN2,
FASLG, SNX7, TEX12, ZNF132, NHERF4, VEGFA, HOXD12, HSF1, OGDH, ZNF257, TMEM40, HTR3B, SLC6A3, SRCAP, ACVRL1, KLF11, TEX13A, TGFBR2, DHX8, PHAF1, ADRB2, MSI1, GRAPL, TTC22, TMEM35A,
BTNL2, GRIN2A, FBXW10B, SLITRK2, EXT1, BARX1, DUSP11, CYP2R1, TACR2, FOXE1, GHSR, MYH1, RBPJL, MMP24, OCM2, SUN1, LOC127933115, CA10, EXOC6B, MYNN, BECN1, PTGS1, EMC3, KCNC4, ZNF157,
TRPM6, MOB3B, AKAP8L, CATSPERH, ECM1, NTF3, DUSP4, GOLGA8F, CNTNAP3B, GRB7, KCNB2, CACNA1F, PRRG2, GP9, NOX3, RB1, KLHL20, ASXL3, GTPBP10, CAV1, BACE1, OR7E24, UNC45A, LRRC41, CSAD,
SOX18, BRD2, SCN3A, CLDN14, PTPRR, TUFT1, CDK3, HOXC13, KIAA0930, TGFB1, MSH4, LRRTM4, PCLO, IL26, DBT, RNF25, ARHGEF9, DNTTIP2, AKAP6, FOXN1, CYP4F11, ARL4D, SPANXB1, RGS17, ADAM30,
TP63, REM1, SLC2A4, MTMR1, MMP28, MYOM2, BET1L, IL17F, CHRNA10, PDE6C, KRT32, TRIM62, ALX4, PDPN, STYK1, TCIRG1, IKZF1, PTP4A3, INPP5K, CABP2, F2RL2, PPIE, MED18, THAP9, HBP1,
BAG3, GNG11, DDX43, ACTL6B, GABRR1, FUT5, CASS4, PSG5, APOBEC2, ZNF44, MROH9, TMC7, MEIS2, CDCP1, KDM6B, ZNF467, PPP2R5B, RASAL2, NPHP1, HSPB6, UTF1, KRT12, ANKRD2, HPCAL4, NCR3,
SLC4A5, P4HTM, ZNF696, INA, TMEM212, CCL1, CD160, COL13A1, PCSK1N, SLC4A3, IL18RAP, GUCY1A2, RASGRP3, GJA8, OSTF1, ZNF821, ADAM15, ZNF407, PRSS12, ARID3B, ISYNA1, NR2E3, USP3, LRTM1, ADRB1,
GABRB2, GP6, TEX11, TAS2R16, AMPD1, NAB2, EFNA5, NEUROG1, DMPK, PSG2, CLDN7, SPRYD7, OR7C2, ZNF395, LHCGR, SPINT1, PXDN, KRTAP9-9, EXD3, TRMT9B, YIPF3, ITFG2, SSBP2, ST8SIA2, NTN3,
IER3, OPN1SW, SLC18A3, IL1RAPL2, AVPR1A, KRT3, HOXA2, ADRA1A, LDB3, LPA, TRO, TNFAIP8L2-SCNM1, ZNF394, SLC22A1, CAVIN1, GJA5, SH2D3C, TEAD3, PKD2L2, ADCYAP1R1, XPNPEP3, PGK2, GNRH1, RIOK3, ARMCX5-GPRASP2

Decreased expression (922):
MELK, TCTN1, PSMG1, HMGA2, LBR, B4GAT1, POLE2, CDC20, PARP1, MYC, THAP11, SLC25A13, PLK1, TIMM9, RPIA, LSM6, PCBD1, ETFB, PYCR1, PECR, PCCB, SLC5A6, CCNA2, GET1, ENOPH1,
NT5DC2, GLOD4, ICAM3, CEBPA, STMN1, EIF4EBP1, ANXA7, LYPLA1, SCCPDH, TLCD3A, CDK4, CDC25B, SUV39H1, AMDHD2, PAFAH1B3, STUB1, IARS2, G3BP1, DCK, ACAA1, LPGAT1, UGDH, BLMH, SACM1L, IDE,
POLR2I, TATDN2, NNT, TOP2A, MRPL12, ZW10, HMGCS1, PLS1, C5, DHX29, RBM14-RBM4, TRAK2, CNDP2, FDFT1, PGM1, NUP85, PCNA, DHRS7, CASC3, LOC124907782, LAGE3, NCK2, MRPS16, SLC35F2, MRPL19,
SOAT2, HSD17B11, TCERG1, BCL7B, CHMP6, AARS1, CHEK2, SPDEF, DAG1, PCYT2, CDK1, ST6GALNAC2, PEBP1, PHGDH, PFAS, MCM3, TFB1M, NIPSNAP1, ABCE1, AKR7A2, MYBL2, WASHC4, SRMS, DDX3Y, RPS4Y1,
TM9SF3, EPB41L2, RFC2, CCNB2, MTA1, ERO1A, ISOC1, CHPT1, TMEM97, PAICS, MRPS2, ATIC, IGF2BP2, NUP133, MAP3K4, MNAT1, AHSG, VGLL4, XPO1, PLEKHJ1, POLA1, ALDH1A1, SERPINC1, IMPA2, CARMIL1,
POLR1A, DNM1L, HACD3, CLTC, ASPSCR1, CENPX, ALDH18A1, NUP43, CHI3L2, NUP93, INTS3, MTHFD1, CCT7, SNX5, SKIC8, RHOT1, KIF15, PYGL, SPAG4, AFG3L2, RPP30, GMPPA, HEATR1, PXMP2, EPRS1,
NEK4, ELAVL1, PUS1, SNRNP25, CLTA, LRRC20, GOLPH3, CDK6, GOLGA3, SERPIND1, FGFR4, MAD2L1, DDX46, RUVBL1, GCSH, WDR12, ERH, NME4, PAQR4, ASF1B, HNRNPA2B1, APPL1, EVL, IBTK, CEP83,
NCAPH, ALG6, EMID1, NFIL3, DNAJA3, QPRT, PSME1, ZDHHC6, SLC43A1, AZGP1, SAA4, DHRS11, DHRS2, TTC27, APOA2, IFRD2, HSD17B10, RITA1, SYNGAP1, ERBB3, ANKRD17, SAP30, PSMB3, DAZAP1, MRPS30,
GTF2E2, GMDS, UCHL5, MRPL23, SORD, AGMAT, VAPA, NCAPG2, PHKB, CCNF, SLC27A5, GFUS, NOC3L, XPNPEP1, PGAM4, LZTFL1, SEC23IP, SIAH2, SRSF9, LSM2, TRIP13, RBBP4, MCM5, PRPSAP1, DLGAP5,
ARL5A, PROS1, SLIRP, PARN, FABP5, ITIH2, TPM1, MSH2, MIS18A, DCXR, MCM10, IDH1, PTGES3, PMS1, TMEM147, LYZ, HSPE1, SLC2A6, SORL1, TMEM123, ANAPC1, DONSON, PRKDC, ARL6IP4, MPZL1,
FGA, AMBP, CDC6, CHAF1B, MGST2, ATP6V0E2, SLC1A4, ASH2L, SERPINA3, CPNE3, LIPC, DCTD, NAE1, CKAP5, XRCC5, PSRC1, EZH2, RTRAF, PUM2, STAP2, PIP4K2B, GRSF1, MFF, PM20D1, MARCKSL1,
KIF14, APOC3, TXNDC9, PAXIP1, ITIH3, POLA2, ASGR1, RUVBL2, TBC1D5, RHEB, GNE, TFDP1, NRIP1, SLC25A10, PPM1H, SEH1L, HNRNPF, NENF, XPOT, WDR18, SULT2A1, CCT3, SLC25A20, DYNLL1, RCC1L,
PTER, GCAT, DTYMK, ARFIP2, ADSS2, SLC37A4, DCPH1, TALDO1, AACS, TMX1, GLRX5, USP6NL, LRBA, GINS2, AXIN1, TBC1D16, SEPHS1, BNIP3, TIMELESS, NARS1, SMYD2, DCPS, TDP1, KANSL1, DDX54,
CCT4, TOP2B, GRID1, KDM1A, TRIM28, ODAM, SPC25, FARP1, SELL, ANKRD27, ATP7B, NUP37, RRP1B, GFPT1, MPST, KIF11, TUBG1, HNRNPR, CDT1, SPG21, PRPS2, STAMBP, PRMT3, TMEM50A, MTCH2,
TRAPPC3, OIP5, GNPDA1, PEPD, CEP43, RAI1, TMPO, TIA1, TMEM135, TIMM13, YIF1A, RPS27A, MACF1, CDKN3, CADPS2, TSPAN8, FGL1, HSPA8, SNRPF, FIBP, VDAC1, UCK2, FN3KRP, GPX4, F7,
SLF2, MEMO1, SMAP1, CNIH1, APOH, CHMP4B, HKDC1, NPY, HMMR, QDPR, COASY, AHSA1, GALNT1, EXTL2, PUS7, UBE3C, GAS2, PREB, PTP4A2, TRAPPC8, POP5, DEPDC1, ZBTB35, BIRC5, ZNHIT3,
LARP1, TOMM6, PPARG, CDK2AP1, PPP2R3C, CMPK1, NMI, GALE, LMNB1, OLA1, GPC3, SUZ12, USP1, RPS6KC1, FTL, MRPS27, PDIA5, COQ3, CENPE, ATAD3A, SLC30A10, FKBP3, GTF2H5, VRK2, TBC1D4,
PKIG, TMA16, MSMO1, MRPL42, KDELR2, ACOD1, NPR2, DHCR7, FAHD2A, ORM2, RBFA, NPM3, ZNF83, CTBP1, SOAT1, DIXDC1, TULP4, SLC25A2, POLDIP2, SCRG1, TXLNA, TMEM267, SLC27A2, KIF18B, FAH,
BRD7, BAHCC1, PCDHB11, POLR3K, GMPPB, MPHOSPH9, DUS1L, IPO7, PGAP2, PCK2, CDC123, APEH, PRDX1, SLC38A6, APTX, GLB1, HDAC1, DCLRE1A, MAGED1, MAP4, RNF38, MDN1, SMARCC1, MEX3D, DUT,
TIMM17B, PTBP1, DHCR24, LAS1L, UQCRQ, CLIC4, RTCB, APOA1, CLDN10, C2CD5, MRPL3, MRPS35, NPLOC4, PARP2, SAE1, ATP5MF, PSMD8, MTTP, PHYH, COL9A3, CENPA, TRIM6-TRIM34, LTF, CRLF1, SLC16A6,
LRIG3, CPB2, MRPL11, HEATR3, BLM, MRPS7, PHB1, TBX2, DHFR, IMPDH2, SNX3, APOM, ABL1, SMCO4, SNX10, DEK, IQGAP2, GPHN, MLLT10, ECD, PCM1, NCAPD3, NOLC1, TMED10, UGT2B28,
PGC, TLR4, GTPBP6, VKORC1, CSTF3, TNNC1, CBFB, GPN3, DNAAF2, KIF20B, UTP20, NHP2, SRBD1, UROS, LYPLA1-TCEA1, CSE1L, HSPD1, NUBPL, PSMD10, TTK, ACOT2, SRSF2, ALDOC, MCM6, CRTAP,
YWHAH, RPS15A, NPC1, UBR7, TCFL5, ECHS1, MBNL3, ANG, SYNGR2, BCKDHB, PDSS1, KDM3B, METTL9, S100B, FZD4, HBQ1, SNX17, TRIB3, ETNPPL, USO1, NELFB, MGA, NEIL3, DMAC2L, SP3,
SIPA1L1, STK26, HACD2, RIOX1, CDKN2A, TPX2, CTPS2, VRK1, GPATCH8, KIF4A, CLOCK, PBK, ASPM, RBM28, KIAA0586, TCP1, GK, MRPL16, CTSH, HMGCR, GALK1, TBC1D3G, HDAC2, PSMD1, SEC16A,
TBC1D10C, DHRS4, FGG, KANK1, DNAJC5, GOLGA7, SEC31A, TTLL12, RBM19, COL6A3, C1S, CAMKK2, ATP6V0B, TSFM, SMARCA4, UXT, VCAN, IARS1, TRMT61B, HPR, RSAD1, POLR2G, ERBB2, SERPINA10, PDCD2,
GPD1L, CENPU, UQCRC1, HMGN1, CHRNB2, ASXL2, PDCD11, MARCHF5, RAB8A, MKRN2, MIS18BP1, USP14, BRCA1, ERI2, PPIP5K2, IFT81, AIMP1, ZNF106, DBF4, TXNDC5, TRMT11, MUC7, BIRC2, ATP5MC1, GCA,
ZDHHC14, TTLL4, LSM4, CPED1, KHK, USP22, EPS15, UBP1, POLR2F, SRP9, MFHAS1, ZBED1, FBL, DLAT, SLC19A2, ROCK2, RSU1, TUBA1B, PDS5A, TRIM9, ANO10, RDH11, TSPAN14, SNRPA, CHKA,
MAPK1IP1L, GSTK1, DNA2, ARPC1A, RPS2, COPZ1, CDH2, CDO1, NBAS, PARPBP, GPSM2, LANCL1, PSMA3, GAMT, FASTK, CRYL1, HAX1, SERBP1, DICER1, KIF1B, DNPH1, INTS13, RFWD3, CUTC, ICMT,
ZBTB24, RRP15, SAP130, MNS1, SERPINF1, ATF5, SLC17A9, PPP4R1, ANAPC5, PMPCA, THYN1, CGREF1, NSMCE4A, U2SURP, TBCB, GMFB, PIP4K2A, PDCD6IP, FAM216A, GLB1L2, DRC9, VPS26A, CNOT9, RRP9, GCFC2,
MRPL46, HOOK2, HNRNPU, CPPED1, ARL2, ENOSF1, DARS1, ORM1, MARCHF7, PNN, GAPDH, WDR77, COBL, CEP55, ENDOG, CNPY2, AASDHPPT, FAM193A, CSTB, ACBD4, SMARCC2, CNOT7, ANAPC15, DCP2, UBXN8,
RPL37, PRUNE1, ASF1A, SLK, ZWINT, MTHFD2, DAAM1, MSH6, SNRPD3, PRH1, SEPTIN8, HNRNPD, CCDC15, NDUFC1, ZC3H14, LSM3, MOCS2, SUMF2, AGR2, NLK, DNMT3B, RPL22, SNRPB, TACC3, NCOA4,
MID1IP1, WDR43, ATOX1, APOB, PCBP1, WTAP, TIPIN, SLC2A10, MZT2B, ACY1, TASP1, PWP1, SLC25A3, GGCT, JADE1, EIF2D, ARHGAP5, SDHB, GEMIN2, HAUS4, TIMCC, RNASE4, HIGD1A, SEC13, THG1L,
RPS6KA3, LSM7, HS1BP3, ANKRD40, PGLS, DET1, ITGB5, FBXO7, VTA1, HNRNPA3, MCM4, CSGALNACT1, MGP, MRPS33, ANGPTL8, PSMB6, PEX10, TESC, TUFM, SRSF3, GPS1, CBX3, BPNT1, PAH, ACOX2,
NDC1, AIMP2, PPA1, SNUPN, ARF5, CTSE, PPP1CC, BLTP2, SLC25A40, TRAPPC4, LARP4, GLDC, MYLK, OXSM, PISD, GATB, FAM111A, PRC1, NECAB3, SDAD1, SLC2A2, HMGB1, RAB15, BBOF1, SLC6A14,
HPD, ARHGAP19, SLC25A11, MLH1, PFKP, PYROXD1, IRAK1, FAAP100, TTC28, GSTO1, ACSS3, ASL, IGFBP1, NAV3, ASMTL, ANKRD28, NADK, TSLIG3A, STAT5A, CCDC170, SCD, NUDCD3, TICAM1, NPC2, MAT1A,
UQCR10, ERLIN1, BORA, AMACR, AHCYL1, CYP27A1, SAC3D1, RETSAT, PSMG2, PPA2, PRKCZ, ZHX2, CHCHD3, RBM6, LTN1, RPH3A, DFFB, PPM1G, KTN1, AGL, RPL34, NEDD4, DDX19A, CTDSP1, JTB,
PHB2, STOML2, RPS27, TMEM165, ACOX1, MYO18A, S100A12, VPS35, REPIN1, ENO1, MBL2, RGN, ZNF443, HADH, HNMT, ALG8, LARS2, CASK, TUBA1C, NEDD8, LOC102724560, IDI1
